Gene set: Bisoprolol (hemifumarate)_NCI-H460
Species: Homo sapiens
Database: Harmonizome dataset Tahoe Therapeutics Tahoe 100M Perturbation Atlas
Description: Bisoprolol (hemifumarate) perturbation in NCI-H460 cell line (Tahoe Therapeutics)
Set type: drug perturbation
Association: gene-drug perturbation associations by differential expression of gene following drug perturbation
Measurement: gene expression by RNA-seq

Increased expression (100):
- CDH11 (cadherin 11)
- ASPH (aspartate beta-hydroxylase)
- TXNRD1 (thioredoxin reductase 1)
- EFNA5 (ephrin A5)
- GDA (guanine deaminase)
- NAMPT (nicotinamide phosphoribosyltransferase)
- GRAMD1B (GRAM domain containing 1B)
- TRIO (trio Rho guanine nucleotide exchange factor)
- COL8A1 (collagen type VIII alpha 1 chain)
- PSD3 (pleckstrin and Sec7 domain containing 3)
- NEK7 (NIMA related kinase 7)
- NRCAM (neuronal cell adhesion molecule)
- COL5A2 (collagen type V alpha 2 chain)
- PDE10A (phosphodiesterase 10A)
- EPB41L3 (erythrocyte membrane protein band 4.1 like 3)
- DYNC1H1 (dynein cytoplasmic 1 heavy chain 1)
- CXCL8 (C-X-C motif chemokine ligand 8)
- KYNU (kynureninase)
- FNDC3B (fibronectin type III domain containing 3B)
- SPTBN1 (spectrin beta, non-erythrocytic 1)
- TNPO1 (transportin 1)
- MYOF (myoferlin)
- SLC7A11 (solute carrier family 7 member 11)
- DST (dystonin)
- LAMC1 (laminin subunit gamma 1)
- CRIM1 (cysteine rich transmembrane BMP regulator 1)
- SPOCK1 (SPARC (osteonectin), cwcv and kazal like domains proteoglycan 1)
- CTSC (cathepsin C)
- TGFBR1 (transforming growth factor beta receptor 1)
- TBC1D8 (TBC1 domain family member 8)
- AGFG1 (ArfGAP with FG repeats 1)
- HSPA8 (heat shock protein family A (Hsp70) member 8)
- PDLIM5 (PDZ and LIM domain 5)
- HSP90AB1 (heat shock protein 90 alpha family class B member 1)
- EEF1A1 (eukaryotic translation elongation factor 1 alpha 1)
- ENAH (ENAH actin regulator)
- TM4SF1 (transmembrane 4 L six family member 1)
- DOCK4 (dedicator of cytokinesis 4)
- UBC (ubiquitin C)
- SERPINB2 (serpin family B member 2)
- CARD16 (caspase recruitment domain family member 16)
- HNRNPA2B1 (heterogeneous nuclear ribonucleoprotein A2/B1)
- SLC39A8 (solute carrier family 39 member 8)
- PCBP3 (poly(rC) binding protein 3)
- SAMD4A (sterile alpha motif domain containing 4A)
- AHNAK (AHNAK nucleoprotein)
- USP9X (ubiquitin specific peptidase 9 X-linked)
- RTN4 (reticulon 4)
- ARHGAP29 (Rho GTPase activating protein 29)
- DCBLD2 (discoidin, CUB and LCCL domain containing 2)
- PM20D1 (peptidase M20 domain containing 1)
- CTNNA1 (catenin alpha 1)
- SRGAP1 (SLIT-ROBO Rho GTPase activating protein 1)
- EEF2 (eukaryotic translation elongation factor 2)
- GPRC5A (G protein-coupled receptor class C group 5 member A)
- SFPQ (splicing factor proline and glutamine rich)
- BCAR3 (BCAR3 adaptor protein, NSP family member)
- PALLD (palladin, cytoskeletal associated protein)
- ZEB2 (zinc finger E-box binding homeobox 2)
- LIMCH1 (LIM and calponin homology domains 1)
- FLNB (filamin B)
- FLNA (filamin A)
- HSPA5 (heat shock protein family A (Hsp70) member 5)
- CSGALNACT1 (chondroitin sulfate N-acetylgalactosaminyltransferase 1)
- RAB3B (RAB3B, member RAS oncogene family)
- NCKAP1 (NCK associated protein 1)
- APP (amyloid beta precursor protein)
- ANKRD28 (ankyrin repeat domain 28)
- COL4A6 (collagen type IV alpha 6 chain)
- ACTR3 (actin related protein 3)
- CFLAR (CASP8 and FADD like apoptosis regulator)
- LAMA1 (laminin subunit alpha 1)
- NPAS2 (neuronal PAS domain protein 2)
- ITGB1 (integrin subunit beta 1)
- ANTXR1 (ANTXR cell adhesion molecule 1)
- LPGAT1 (lysophosphatidylglycerol acyltransferase 1)
- ATP13A3 (ATPase 13A3)
- NCAM1 (neural cell adhesion molecule 1)
- ECT2 (epithelial cell transforming 2)
- ANLN (anillin, actin binding protein)
- NPM1 (nucleophosmin 1)
- GPAT3 (glycerol-3-phosphate acyltransferase 3)
- TGFB2 (transforming growth factor beta 2)
- DNAJC5 (DnaJ heat shock protein family (Hsp40) member C5)
- PTEN (phosphatase and tensin homolog)
- ANKRD17 (ankyrin repeat domain 17)
- COL4A5 (collagen type IV alpha 5 chain)
- GPRIN3 (GPRIN family member 3)
- UBR4 (ubiquitin protein ligase E3 component n-recognin 4)
- EIF4G2 (eukaryotic translation initiation factor 4 gamma 2)
- ELL2 (elongation factor for RNA polymerase II 2)
- RBMS2 (RNA binding motif single stranded interacting protein 2)
- APLP2 (amyloid beta precursor like protein 2)
- TMX4 (thioredoxin related transmembrane protein 4)
- PRKACB (protein kinase cAMP-activated catalytic subunit beta)
- HNRNPU (heterogeneous nuclear ribonucleoprotein U)
- ASPM (assembly factor for spindle microtubules)
- MAN2A1 (mannosidase alpha class 2A member 1)
- TRIP12 (thyroid hormone receptor interactor 12)
- FAT1 (FAT atypical cadherin 1)

Decreased expression (100):
- CD55 (CD55 molecule (Cromer blood group))
- GAPDH (glyceraldehyde-3-phosphate dehydrogenase)
- TMSB10 (thymosin beta 10)
- HSP90B1 (heat shock protein 90 beta family member 1)
- RPS6 (ribosomal protein S6)
- VIM (vimentin)
- RPLP1 (ribosomal protein lateral stalk subunit P1)
- FTL (ferritin light chain)
- RPL37A (ribosomal protein L37a)
- PTMA (prothymosin alpha)
- RPS19 (ribosomal protein S19)
- RPS8 (ribosomal protein S8)
- TPT1 (tumor protein, translationally-controlled 1)
- RPL31 (ribosomal protein L31)
- RPL26 (ribosomal protein L26)
- ZC3HAV1 (zinc finger CCCH-type containing, antiviral 1)
- RPS12 (ribosomal protein S12)
- RPL35A (ribosomal protein L35a)
- RPL9 (ribosomal protein L9)
- RPS3 (ribosomal protein S3)
- RPL12 (ribosomal protein L12)
- MT2A (metallothionein 2A)
- RPS27 (ribosomal protein S27)
- RPL19 (ribosomal protein L19)
- RPL36 (ribosomal protein L36)
- RPL23 (ribosomal protein L23)
- B2M (beta-2-microglobulin)
- RPL34 (ribosomal protein L34)
- S100A6 (S100 calcium binding protein A6)
- RPL37 (ribosomal protein L37)
- RPS14 (ribosomal protein S14)
- RPL11 (ribosomal protein L11)
- RPL13A (ribosomal protein L13a)
- RPS29 (ribosomal protein S29)
- NDRG1 (N-myc downstream regulated 1)
- RACK1 (receptor for activated C kinase 1)
- RPLP0 (ribosomal protein lateral stalk subunit P0)
- FTH1 (ferritin heavy chain 1)
- HLA-A (major histocompatibility complex, class I, A)
- RPS4X (ribosomal protein S4 X-linked)
- EIF1 (eukaryotic translation initiation factor 1)
- RPS17 (ribosomal protein S17)
- RPS23 (ribosomal protein S23)
- HLA-B (major histocompatibility complex, class I, B)
- GNAS (GNAS complex locus)
- ISG15 (ISG15 ubiquitin like modifier)
- SOX4 (SRY-box transcription factor 4)
- RPL35 (ribosomal protein L35)
- HERC4 (HECT and RLD domain containing E3 ubiquitin protein ligase 4)
- WSB1 (WD repeat and SOCS box containing 1)
- EGR1 (early growth response 1)
- IL6 (interleukin 6)
- LMNA (lamin A/C)
- OASL (2'-5'-oligoadenylate synthetase like)
- P4HB (prolyl 4-hydroxylase subunit beta)
- RPL17-C18orf32 (RPL17-C18orf32 readthrough)
- IGFBP3 (insulin like growth factor binding protein 3)
- RPL5 (ribosomal protein L5)
- RPL27 (ribosomal protein L27)
- RPS21 (ribosomal protein S21)
- RPS16 (ribosomal protein S16)
- PDE3A (phosphodiesterase 3A)
- YBX3 (Y-box binding protein 3)
- DDIT4 (DNA damage inducible transcript 4)
- RPLP2 (ribosomal protein lateral stalk subunit P2)
- IFIH1 (interferon induced with helicase C domain 1)
- RPL18 (ribosomal protein L18)
- RABGEF1 (RAB guanine nucleotide exchange factor 1)
- RPS13 (ribosomal protein S13)
- RPL7 (ribosomal protein L7)
- RPL32 (ribosomal protein L32)
- RPL30 (ribosomal protein L30)
- RPL38 (ribosomal protein L38)
- RPS24 (ribosomal protein S24)
- WARS1 (tryptophanyl-tRNA synthetase 1)
- TPI1 (triosephosphate isomerase 1)
- S100A10 (S100 calcium binding protein A10)
- RPS25 (ribosomal protein S25)
- STC1 (stanniocalcin 1)
- RPS5 (ribosomal protein S5)
- ENO2 (enolase 2)
- BASP1 (brain abundant membrane attached signal protein 1)
- RPS28 (ribosomal protein S28)
- RPL7A (ribosomal protein L7a)
- RPL36A (ribosomal protein L36a)
- ERO1A (endoplasmic reticulum oxidoreductase 1 alpha)
- LOC102724023 (glutamine amidotransferase class 1 domain containing 3B)
- CTSL (cathepsin L)
- NAP1L1 (nucleosome assembly protein 1 like 1)
- DHRSX (dehydrogenase/reductase X-linked)
- S100A11 (S100 calcium binding protein A11)
- UQCRB (ubiquinol-cytochrome c reductase binding protein)
- RBPJ (recombination signal binding protein for immunoglobulin kappa J region)
- SLC25A5 (solute carrier family 25 member 5)
- DPP10 (dipeptidyl peptidase like 10)
- HSP90AA1 (heat shock protein 90 alpha family class A member 1)
- NBEAL1 (neurobeachin like 1)
- IFIT3 (interferon induced protein with tetratricopeptide repeats 3)
- HILPDA (hypoxia inducible lipid droplet associated)
- BTG1 (BTG anti-proliferation factor 1)
